# CPC009 HA1E 6H-BRD-K79251086-10.0

Organism: Homo sapiens
Source: Enrichr library LINCS L1000 Chem Pert
Set type: genes differentially expressed after treatment with a drug or compound
Resource: https://clue.io/

Up-regulated or higher (47):
AAK1, AASS, ABCA4, ABCA6, ADH5, AOX1, APC2, APOOL, ARG2, ARPC2, BHMT2, BIRC2, BMAL1, BRAP, C6orf62, CCDC33, CNOT4, CORO1A, CTNNA1, CUL4B, DCK, DNTTIP2, EFCAB11, EIF2B3, EIF4B,
EPAS1, ERAL1, F11R, FLNA, GADD45B, GAR1, GATA3, GRN, GTF2H3, GUF1, HAUS7, KCNJ12, NKAPD1, NPHS1, NPHS2, OLFML2B, PLCE1, PWP1, TANK, TLCD3A, UTP25, ZNF839

Down-regulated or lower (35):
ADAR, AFF1, ANKRD2, ASB8, BCR, CALCRL, CCDC91, CD7, CEP97, COPS8, DENND1A, ESRRA, FAM234B, FPGS, INF2, ING1, KAZN, KCNK7, KRT10, LAMB4, LOX, MPP3, PTPRC, RECK, RREB1,
SLC26A1, SPICE1, STK10, TAX1BP1, TM6SF1, TMT1A, TP53BP1, ZNF821, ZNF83, ZNF862
